Set: tolfenamic acid-6354
Species: Homo sapiens
Database: Harmonizome dataset CMAP Signatures of Differentially Expressed Genes for Small Molecules
Set type: small molecule perturbation
Association: gene-small molecule associations by differential expression of gene following small molecule perturbation
Measurement: gene expression by microarray

Increased expression (100):
- NF2 (NF2, moesin-ezrin-radixin like (MERLIN) tumor suppressor)
- GPRIN2 (G protein regulated inducer of neurite outgrowth 2)
- DNAAF1 (dynein axonemal assembly factor 1)
- SLC29A2 (solute carrier family 29 member 2)
- KCNS1 (potassium voltage-gated channel modifier subfamily S member 1)
- IL12RB1 (interleukin 12 receptor subunit beta 1)
- ERN2 (endoplasmic reticulum to nucleus signaling 2)
- SLC5A5 (solute carrier family 5 member 5)
- NR4A2 (nuclear receptor subfamily 4 group A member 2)
- MYL4 (myosin light chain 4)
- N4BP2L2 (NEDD4 binding protein 2 like 2)
- ST3GAL5 (ST3 beta-galactoside alpha-2,3-sialyltransferase 5)
- CLTB (clathrin light chain B)
- HSD17B8 (hydroxysteroid 17-beta dehydrogenase 8)
- RIN3 (Ras and Rab interactor 3)
- GTF2A1 (general transcription factor IIA subunit 1)
- ALDH4A1 (aldehyde dehydrogenase 4 family member A1)
- KHK (ketohexokinase)
- PQBP1 (polyglutamine binding protein 1)
- IFFO1 (intermediate filament family orphan 1)
- RAB36 (RAB36, member RAS oncogene family)
- GPX2 (glutathione peroxidase 2)
- GOLGA2 (golgin A2)
- CLIC5 (CLIC family member 5)
- TBX1 (T-box transcription factor 1)
- ELMO2 (engulfment and cell motility 2)
- CTNS (cystinosin, lysosomal cystine transporter)
- PLD2 (phospholipase D2)
- N4BP1 (NEDD4 binding protein 1)
- NCAPH2 (non-SMC condensin II complex subunit H2)
- ARHGAP1 (Rho GTPase activating protein 1)
- YES1 (YES proto-oncogene 1, Src family tyrosine kinase)
- SCUBE2 (signal peptide, CUB domain and EGF like domain containing 2)
- KRT15 (keratin 15)
- MMP25 (matrix metallopeptidase 25)
- HCFC1R1 (host cell factor C1 regulator 1)
- NLGN1 (neuroligin 1)
- VPS50 (VPS50 subunit of EARP/GARPII complex)
- MGAT2 (alpha-1,6-mannosyl-glycoprotein 2-beta-N-acetylglucosaminyltransferase)
- CSF1 (colony stimulating factor 1)
- ATP10B (ATPase phospholipid transporting 10B (putative))
- TBX2 (T-box transcription factor 2)
- NSUN6 (NOP2/Sun RNA methyltransferase 6)
- PALM (paralemmin)
- KRT24 (keratin 24)
- HOXB2 (homeobox B2)
- CD82 (CD82 molecule)
- INO80B (INO80 complex subunit B)
- SGK2 (serum/glucocorticoid regulated kinase 2)
- TACC1 (transforming acidic coiled-coil containing protein 1)
- FMOD (fibromodulin)
- DHRS9 (dehydrogenase/reductase 9)
- LRRFIP1 (LRR binding FLII interacting protein 1)
- SLC2A9 (solute carrier family 2 member 9)
- STAB2 (stabilin 2)
- MARK4 (microtubule affinity regulating kinase 4)
- COX6A2 (cytochrome c oxidase subunit 6A2)
- RPS28 (ribosomal protein S28)
- RPL10L (ribosomal protein L10 like)
- GGA2 (golgi associated, gamma adaptin ear containing, ARF binding protein 2)
- FADS3 (fatty acid desaturase 3)
- CD3D (CD3 delta subunit of T-cell receptor complex)
- DGKE (diacylglycerol kinase epsilon)
- C1QL1 (complement C1q like 1)
- CEP250 (centrosomal protein 250)
- USB1 (U6 snRNA biogenesis phosphodiesterase 1)
- APOBEC1 (apolipoprotein B mRNA editing enzyme catalytic subunit 1)
- CYP2D6 (cytochrome P450 family 2 subfamily D member 6 (gene/pseudogene))
- BDKRB1 (bradykinin receptor B1)
- UBQLN4 (ubiquilin 4)
- SERTAD3 (SERTA domain containing 3)
- HLA-DPA1 (major histocompatibility complex, class II, DP alpha 1)
- CD8B (CD8 subunit beta)
- CREB3L1 (cAMP responsive element binding protein 3 like 1)
- MED25 (mediator complex subunit 25)
- PDE2A (phosphodiesterase 2A)
- CIB2 (calcium and integrin binding family member 2)
- S1PR1 (sphingosine-1-phosphate receptor 1)
- APOLD1 (apolipoprotein L domain containing 1)
- ARHGEF12 (Rho guanine nucleotide exchange factor 12)
- FAM13A (family with sequence similarity 13 member A)
- SLC22A14 (solute carrier family 22 member 14)
- ZNF428 (zinc finger protein 428)
- KMT5A (lysine methyltransferase 5A)
- MORN1 (MORN repeat containing 1)
- PTCD1 (pentatricopeptide repeat domain 1)
- FBXW10B (F-box and WD repeat domain containing 10B)
- AKR7A3 (aldo-keto reductase family 7 member A3)
- CCDC40 (coiled-coil domain 40 molecular ruler complex subunit)
- ARHGEF16 (Rho guanine nucleotide exchange factor 16)
- KAZALD1 (Kazal type serine peptidase inhibitor domain 1)
- CISH (cytokine inducible SH2 containing protein)
- CTNND2 (catenin delta 2)
- REST (RE1 silencing transcription factor)
- SLC39A1 (solute carrier family 39 member 1)
- NRF1 (nuclear respiratory factor 1)
- LRP2 (LDL receptor related protein 2)
- CFAP45 (cilia and flagella associated protein 45)
- UBOX5 (U-box domain containing 5)
- LYL1 (LYL1 basic helix-loop-helix family member)

Decreased expression (98):
- LYPD1 (LY6/PLAUR domain containing 1)
- PECR (peroxisomal trans-2-enoyl-CoA reductase)
- FADS2 (fatty acid desaturase 2)
- DRC8 (dynein regulatory complex subunit 8)
- NXPE3 (neurexophilin and PC-esterase domain family member 3)
- EPHA4 (EPH receptor A4)
- CDKN1A (cyclin dependent kinase inhibitor 1A)
- WDR18 (WD repeat domain 18)
- TOP6BL (TOP6B like initiator of meiotic double strand breaks)
- IREB2 (iron responsive element binding protein 2)
- RIBC2 (RIB43A domain with coiled-coils 2)
- ANKRD13C-DT (ANKRD13C divergent transcript)
- CLEC2B (C-type lectin domain family 2 member B)
- SESN1 (sestrin 1)
- ISYNA1 (inositol-3-phosphate synthase 1)
- MPI (mannose phosphate isomerase)
- ACADS (acyl-CoA dehydrogenase short chain)
- SLC35C1 (solute carrier family 35 member C1)
- PDZD2 (PDZ domain containing 2)
- BBS7 (Bardet-Biedl syndrome 7)
- MAP3K2 (mitogen-activated protein kinase kinase kinase 2)
- CHST8 (carbohydrate sulfotransferase 8)
- TPK1 (thiamin pyrophosphokinase 1)
- FARP2 (FERM, ARH/RhoGEF and pleckstrin domain protein 2)
- EGF (epidermal growth factor)
- TMEM209 (transmembrane protein 209)
- SYTL2 (synaptotagmin like 2)
- ANXA2P3 (annexin A2 pseudogene 3)
- MAP4K2 (mitogen-activated protein kinase kinase kinase kinase 2)
- FBXL7 (F-box and leucine rich repeat protein 7)
- EXOC5 (exocyst complex component 5)
- PCYT2 (phosphate cytidylyltransferase 2, ethanolamine)
- CSRNP3 (cysteine and serine rich nuclear protein 3)
- GMPPB (GDP-mannose pyrophosphorylase B)
- ABHD4 (abhydrolase domain containing 4, N-acyl phospholipase B)
- SCAMP5 (secretory carrier membrane protein 5)
- TCTN1 (tectonic family member 1)
- MOGS (mannosyl-oligosaccharide glucosidase)
- ENTPD5 (ectonucleoside triphosphate diphosphohydrolase 5)
- PRELID3A (PRELI domain containing 3A)
- CRISPLD2 (cysteine rich secretory protein LCCL domain containing 2)
- RIGI (RNA sensor RIG-I)
- GTF2I (general transcription factor IIi)
- PIGZ (phosphatidylinositol glycan anchor biosynthesis class Z (Gwada blood group))
- ADGRG2 (adhesion G protein-coupled receptor G2)
- JHY (junctional cadherin complex regulator)
- BEX1 (brain expressed X-linked 1)
- NDRG4 (NDRG family member 4)
- AFAP1 (actin filament associated protein 1)
- RCBTB1 (RCC1 and BTB domain containing protein 1)
- LAMB2 (laminin subunit beta 2)
- P2RX5 (purinergic receptor P2X 5)
- CHML (CHM like Rab escort protein)
- MYL5 (myosin light chain 5)
- MTG1 (mitochondrial ribosome associated GTPase 1)
- BATF3 (basic leucine zipper ATF-like transcription factor 3)
- SREK1IP1 (SREK1 interacting protein 1)
- APLP1 (amyloid beta precursor like protein 1)
- SGPP1 (sphingosine-1-phosphate phosphatase 1)
- PTPN18 (protein tyrosine phosphatase non-receptor type 18)
- ERMAP (erythroblast membrane associated protein (Scianna blood group))
- LRRC37A3 (leucine rich repeat containing 37 member A3)
- POMT2 (protein O-mannosyltransferase 2)
- SLC12A9 (solute carrier family 12 member 9)
- POLH (DNA polymerase eta)
- CNNM4 (cyclin and CBS domain divalent metal cation transport mediator 4)
- HDAC5 (histone deacetylase 5)
- FCGRT (Fc gamma receptor and transporter)
- ZFHX3 (zinc finger homeobox 3)
- CNNM1 (cyclin and CBS domain divalent metal cation transport mediator 1)
- HOXC5 (homeobox C5)
- PARP16 (poly(ADP-ribose) polymerase family member 16)
- CORO2A (coronin 2A)
- PRPH (peripherin)
- PIGL (phosphatidylinositol glycan anchor biosynthesis class L)
- IL4R (interleukin 4 receptor)
- BTF3P12 (basic transcription factor 3 pseudogene 12)
- SLC26A6 (solute carrier family 26 member 6)
- TSPAN1 (tetraspanin 1)
- SLC46A3 (solute carrier family 46 member 3)
- WDR37 (WD repeat domain 37)
- ZNF571 (zinc finger protein 571)
- STAC (SH3 and cysteine rich domain)
- OLFML2A (olfactomedin like 2A)
- LMBR1L (limb development membrane protein 1 like)
- NHERF1 (NHERF family PDZ scaffold protein 1)
- TNS2 (tensin 2)
- LRRK1 (leucine rich repeat kinase 1)
- IFT56 (intraflagellar transport 56)
- SLC17A5 (solute carrier family 17 member 5)
- ARHGAP12 (Rho GTPase activating protein 12)
- PLCB3 (phospholipase C beta 3)
- GNG4 (G protein subunit gamma 4)
- FAM169A (family with sequence similarity 169 member A)
- ABHD8 (abhydrolase domain containing 8)
- HOXA4 (homeobox A4)
- POTEKP (POTE ankyrin domain family member K, pseudogene)
- PLEKHO2 (pleckstrin homology domain containing O2)
